Organism: Homo sapiens
Source: BioGRID ORCS
Library: CRISPRn (Hundley, 2021) (CRISPRn, knockout, Cas9)
Format: Pool, positive and negative selection
Genes scored: 697
Analysis: Log2 Fold Change (L2FC)
Hit criterion: Score.1 (Log2FC) <= -0.3 AND Score.2 (p-Value) <= 0.01 OR Score.1 (Log2FC) >= 0.3 AND Score.2 (p-Value) <= 0.01
Study: Hundley FV (2021), PMID 33539788

Hits (9):
- FBXW7 (F-box and WD repeat domain containing 7): Log2FC -0.523
- COP1 (COP1 E3 ubiquitin ligase): Log2FC -0.441
- MARCHF5 (membrane associated ring-CH-type finger 5): Log2FC -0.435
- SYVN1 (synoviolin 1): Log2FC -0.413
- RNF7 (ring finger protein 7): Log2FC -0.351
- PATZ1 (POZ/BTB and AT hook containing zinc finger 1): Log2FC 0.304
- KEAP1 (kelch like ECH associated protein 1): Log2FC 0.312
- ZBTB2 (zinc finger and BTB domain containing 2): Log2FC 0.331
- SKP2 (S-phase kinase associated protein 2): Log2FC 0.385

Screen: Increased/decreased drug resistance in HAP-1, BAPTA-AM 9 µM
The authors screened for human ubiquitin pathway genes, including 629 E3 ubiquitin ligases and 56 deubiquitinating enzymes (DUBs), whose knockout led to increased resistance to the specified drug (positive log2fc) or increased sensitivity to the drug (negative log2fc).|Biological process: Signaling
Cells: HAP-1 (Chronic Myelogenous Leukemia Cell Line)
Setup: Drug Exposure, 8 Days, BAPTA-AM 9 µM
Phenotype: response to chemicals
